Gene list: MAP3K1 knockdown 96h A375
Species: Homo sapiens
Database: Enrichr library L1000 Kinase and GPCR Perturbations
Set type: genes differentially expressed after knockdown, knockout, mutation or overexpression of the named gene
Resource: https://clue.io/

Up-regulated or higher (300):
ABCC8 ABCD1 ACTL7B ADAM30 ADCY9 ADRA1B AMOT AMPD2 ANKH ANKMY1 AP5S1 APC2 APEX1 APIP APOM ARHGAP28 ARMC6 ART1 ATG10 B3GALT5 BCAS2 BCO1 BICDL1 BLCAP BRS3
C5AR2 CALD1 CCDC144A CCDC22 CCDC87 CDH3 CDK5R1 CDKL5 CELA3A CEP57 CMKLR1 CNNM1 COL18A1 COL5A2 COLEC10 COPS2 CPA2 CRHR1 CRHR2 CSN2 CTDP1 CYP2B6 DBF4B DDX4 DIAPH2-AS1
DLGAP4 DNAAF8 DOCK5 DOT1L DRD2 DRD3 DRICH1 DUS2 EEF1A1 EFCAB6 EFR3B EIF3E ELP6 ELSPBP1 ENTPD7 EPCAM EPHA5 ERICH1 ETV3 EXOSC1 F2RL2 FAM174C FARSA FASN FBXL18
FBXW10B FGF23 FKRP FLJ13224 FLJ20712 FLT4 FRAS1 FRMPD4 G6PC2 GAB1 GABRA4 GAD2 GATA2 GDNF GFRA2 GFUS GLYR1 GPR135 GPR45 GPX5 GRK6 GTPBP1 GUCA1A H2AC4 H2AP
H2BC15 H2BC3 H4C4 H4C6 HAB1 HAUS2 HCG4B HCN4 HCRT HDAC5 HMGCL HMGXB3 HNF4G HPS6 IFNA1 IFT140 IGHD IL12RB1 ITGA9 ITGBL1 KCNJ14 KCNJ3 KIAA0509 KIAA1654 KIF25
KIFC3 KIR2DL4 KIR3DS1 KLHL1 KMT2D KRT3 LARP7 LCOR LDB1 LDLRAD4 LGALS13 LIPE LOC100130741 LOC100287483 LOC220077 LPAL2 LYZL6 LZTR1 MAST2 MAT1A MBD5 MC3R MGAT1 MLL4 MORC1
MPP2 MTF1 MTF2 MTMR7 MYCL MYT1 NDUFB3 NEU2 NEURL1 NFKB2 NHLH2 NISCH NKRF NMBR NOVA2 NPHS1 NR1I3 NRP1 NTAN1 NUP214 NXPH4 OCLM OPN1SW OR10H1 OR12D3
OR2H1 OR7E14P OSTF1 P2RX7 P4HTM PAK4 PAX1 PCDHA2 PCDHGB6 PDCD6 PDE6B PDE8A PGK2 PGLS PHF3 PIK3R5 PKD1 PKDREJ PLA2R1 PLAAT2 PLEKHO2 PLIN2 PLXNA3 PMVK PNLIPRP1
POFUT2 PPP1R17 PPP4R2 PQBP1 PRDM9 PRICKLE3 PRKD2 PRLR PRPH2 PTGIR PVT1 RAB40A RAD21L1 RAD51D RBMXL2 REG1CP RGL1 RNF17 RNF40 RPL19 RPL27 RPL37 RPL41 RPS12 RPS13
RPS15 RPS18 RPS24 RPS3A RRP8 SCAPER SCGN SLC22A14 SLC22A17 SLC24A2 SLC27A6 SLC2A9 SLC30A4 SMAD6 SMG5 SMG6 SOCS7 SP3P SPAG11A SPATA31C2 SPATA31F2P SPATA6L SRD5A3 ST8SIA3 STEEP1
SUGP1 SYT5 TAAR2 TAAR5 TAB1 TAF1C TAS2R13 TAS2R16 TAS2R7 TAS2R9 TBX1 TBX6 TBXA2R TDRD1 TEK TELO2 TEX13A TLX2 TMSB4Y TNP2 TOP3B TRIM3 TRPC7 TSBP1 TSC2
TSKS UBAP2L UBQLN3 UGT2B15 VAV2 VENTXP1 VN1R1 WARS2 WIZ WRNIP1 YY2 ZC3H3 ZGPAT ZKSCAN4 ZKSCAN5 ZNF355P ZNF442 ZNF460 ZNF480 ZNF484 ZNF675 ZNF696 ZNF780B ZNF81 ZXDB

Down-regulated or lower (300):
FAF2, BTN3A1, NPAP1, NRXN1, SNTB2, RPS28, TEX13B, KLF12, SNAP25, SLC25A4, STK24, LRP10, GPR25, HAS2, LPA, CPLX2, LFNG, DAB1, OPRL1, MRPS14, ATP2B3, CLIC4, DARS2, KCNC2, WDR48,
CNGB1, BIN3, HLA-A, ASH1L, GIPR, SMYD5, R3HDM1, ZNF771, QPCTL, RAD51C, DLEU1, MAGT1, NIN, TUBA4B, C14orf93, MED18, TPSD1, ITGA7, ABI2, TMEM50A, TIMELESS, NPAS1, LHPP, KRT35, SH3TC2,
ARMC8, SARDH, CABP1, MYCBP, RWDD3, SIK2, NPEPPS, STAMBP, ROS1, RPAIN, CRYGB, ATP6V0A2, RBM26, ROM1, PTPN11, TMEM243, NMT1, GRM7, TMEM209, SOX4, KANK1, CCDC86, GUCA1B, ADPRH, ANKRD2,
UCP3, NTN3, MAPKAP1, WDTC1, LOC100129648, JMJD6, TMLHE, OR7A17, RGS6, EIF4EBP1, RRP12, VDAC3, HYDIN, THAP3, RNF114, USP21, CYP2A13, IFNA6, AAK1, PNPLA2, ITSN1, ZBTB14, LCT, SORBS1, ABCD2,
FAM66D, TRAPPC10, DOCK9, MCPH1, PCDHA10, LARP4B, TUBA1B, BRF1, ATR, POU3F3, RTEL1, MAPRE3, PYY2, SAA3P, TSPAN3, RBM39, PKP4, EDRF1, RPLP2, RPS2P45, PHEX, CYP2U1, CFAP74, BMP3, POU3F1,
RAI1, APBB1, SNX29, POLR2C, PRKN, BLTP1, ZNF174, PPP2R5A, YIF1B, ENTPD2, CDKN2A-AS1, REXO4, EFL1, PPIAL4A, ANGEL2, CADM4, GNAT1, GJC2, PARP1, NUP88, ZNF343, WNT1, STAMBPL1, TRBC2, FBXL8,
ZNF839, LIME1, PLEKHH3, HOXA10, PPY2P, PDS5A, APC, GPR75, RUNX2, ATP6V1G1, CDH18, MAPK9, ZNF24, PRY, SPATS2, DDR1-DT, FZD8, IFT46, INTS14, S100A6, CCDC85B, UBE4B, SLC5A4, TCP10L3, KLHDC8A,
VLDLR, CPNE6, PAX2, ACTG1, POP4, TSC22D2, TWF1, STX2, SCCPDH, KDM3A, PTPRM, FGF16, UBA7, MRPS7, TUBGCP5, AQP6, CABP5, NFKBIA, C1R, CHRNA4, FOSL1, FOXN1, NF2, TUBGCP4, ZPR1,
CASR, FOXB1, NDUFAF1, RAB1A, EFNA2, TFDP1, NRTN, SLC25A42, CDC7, ZNF335, CDK13, OTUD7B, CTAGE9, TNK1, OMG, SEC14L4, FAM234B, MSL3, IL3, NBL1, CHRNE, OPN3, FBXW11, C12orf43, PPARD,
CAMTA1, BBS9, TRPV4, RAB6A, GABRR2, IQCB1, DLGAP1, KIF21B, KRT37, PDX1, IL18RAP, SEMA4F, DNM2, PRKCG, BPY2, TNFRSF10C, KCNK7, SRPK2, ALOX12B, CDKN2D, SKP2, BAG3, JPH2, GNG3, KRTAP5-9,
BID, TAF1A, CHN1, FAIM2, PGAP4, EXOG, TAP2, XCR1, SNX17, VDAC1, SH3BP1, ST3GAL4, PIGN, POM121, KSR1, HMGCS1, MAPK4, LRRC3, CCDC82, MUSK, ARHGAP1, TUBGCP3, ANKRD26, TBX2, ADCY3,
USP6NL, TRBV10-2, LIPC, HLCS, THTPA, SLC66A3, IBA57, SRSF11, OR7E156P, FH, TBR1, IKZF3, SLC35B1, GYS1, KCNA2, CNGB3, MRPL9, KIR3DX1, ARHGEF16, NENF, CYP2C19, OR7C1, RXFP3, MIER2, OR10H2
